Organism: Homo sapiens
Source: Enrichr library Proteomics Drug Atlas 2023
Set type: proteins whose abundance changes after treatment with a compound
Resource: https://www.nature.com/articles/s41587-022-01539-0

Up-regulated or higher (146):
- AASDH (aminoadipate-semialdehyde dehydrogenase)
- ACAD10 (acyl-CoA dehydrogenase family member 10)
- ACD (ACD shelterin complex subunit and telomerase recruitment factor)
- ACTN3 (actinin alpha 3)
- ACTR1B (actin related protein 1B)
- ACVR2A (activin A receptor type 2A)
- ADCY10 (adenylate cyclase 10)
- AKR1A1 (aldo-keto reductase family 1 member A1)
- ALG8 (ALG8 alpha-1,3-glucosyltransferase)
- AP1G2 (adaptor related protein complex 1 subunit gamma 2)
- APOBEC3F (apolipoprotein B mRNA editing enzyme catalytic subunit 3F)
- APOE (apolipoprotein E)
- ASNS (asparagine synthetase (glutamine-hydrolyzing))
- ASPHD2 (aspartate beta-hydroxylase domain containing 2)
- ATP6V0A1 (ATPase H+ transporting V0 subunit a1)
- BBS9 (Bardet-Biedl syndrome 9)
- BNIP2 (BCL2 interacting protein 2)
- C4BPA (complement component 4 binding protein alpha)
- CBLL1 (Cbl proto-oncogene like 1)
- CC2D2A (coiled-coil and C2 domain containing 2A)
- CCNDBP1 (cyclin D1 binding protein 1)
- CDC37 (cell division cycle 37, HSP90 cochaperone)
- CDK2AP1 (cyclin dependent kinase 2 associated protein 1)
- CDKN1A (cyclin dependent kinase inhibitor 1A)
- CDT1 (chromatin licensing and DNA replication factor 1)
- CFAP58 (cilia and flagella associated protein 58)
- CHKB (choline kinase beta)
- CKM (creatine kinase, M-type)
- CLK1 (CDC like kinase 1)
- CLK2 (CDC like kinase 2)
- CLK3 (CDC like kinase 3)
- CLK4 (CDC like kinase 4)
- COASY (Coenzyme A synthase)
- COL7A1 (collagen type VII alpha 1 chain)
- CRAMP1 (cramped chromatin regulator 1)
- CUL7 (cullin 7)
- DALRD3 (DALR anticodon binding domain containing 3)
- DCAKD (dephospho-CoA kinase domain containing)
- DDB2 (damage specific DNA binding protein 2)
- ECI1 (enoyl-CoA delta isomerase 1)
- EWSR1 (EWS RNA binding protein 1)
- FAM185A (family with sequence similarity 185 member A)
- FAM199X (family with sequence similarity 199, X-linked)
- FBXL15 (F-box and leucine rich repeat protein 15)
- FBXL6 (F-box and leucine rich repeat protein 6)
- FBXL8 (F-box and leucine rich repeat protein 8)
- FBXW8 (F-box and WD repeat domain containing 8)
- FDXR (ferredoxin reductase)
- FGA (fibrinogen alpha chain)
- FIZ1 (FLT3 interacting zinc finger 1)
- FKBP1A (FKBP prolyl isomerase 1A)
- GATD1 (glutamine amidotransferase class 1 domain containing 1)
- GIGYF1 (GRB10 interacting GYF protein 1)
- GRAMD1A (GRAM domain containing 1A)
- GREB1 (growth regulating estrogen receptor binding 1)
- GSTA1 (glutathione S-transferase alpha 1)
- GTF2A1 (general transcription factor IIA subunit 1)
- H6PD (hexose-6-phosphate dehydrogenase/glucose 1-dehydrogenase)
- HBA1 (hemoglobin subunit alpha 1)
- HNRNPA2B1 (heterogeneous nuclear ribonucleoprotein A2/B1)
- HNRNPK (heterogeneous nuclear ribonucleoprotein K)
- HNRNPR (heterogeneous nuclear ribonucleoprotein R)
- HSCB (HscB mitochondrial iron-sulfur cluster cochaperone)
- ICAM5 (intercellular adhesion molecule 5)
- ISYNA1 (inositol-3-phosphate synthase 1)
- JAGN1 (jagunal vesicle mediated transporter 1)
- JMJD8 (jumonji domain containing 8)
- KIAA0825 (KIAA0825)
- KMT2B (lysine methyltransferase 2B)
- KRT8 (keratin 8)
- LAMB2 (laminin subunit beta 2)
- LIMCH1 (LIM and calponin homology domains 1)
- LMCD1 (LIM and cysteine rich domains 1)
- LMOD1 (leiomodin 1)
- MACC1 (MET transcriptional regulator MACC1)
- MALRD1 (MAM and LDL receptor class A domain containing 1)
- MAP3K20 (mitogen-activated protein kinase kinase kinase 20)
- MAST1 (microtubule associated serine/threonine kinase 1)
- MIB2 (MIB E3 ubiquitin protein ligase 2)
- MKNK2 (MAPK interacting serine/threonine kinase 2)
- MLH3 (mutL homolog 3)
- MLLT3 (MLLT3 super elongation complex subunit)
- MOCS2 (molybdenum cofactor synthesis 2)
- MST1R (macrophage stimulating 1 receptor)
- MTG2 (mitochondrial ribosome associated GTPase 2)
- MTHFD2L (methylenetetrahydrofolate dehydrogenase (NADP+ dependent) 2 like)
- MTHFR (methylenetetrahydrofolate reductase)
- MTRF1 (mitochondrial translation release factor 1)
- NAA80 (N-alpha-acetyltransferase 80, NatH catalytic subunit)
- NAPRT (nicotinate phosphoribosyltransferase)
- NMNAT1 (nicotinamide nucleotide adenylyltransferase 1)
- NOP10 (NOP10 ribonucleoprotein)
- NR1D2 (nuclear receptor subfamily 1 group D member 2)
- NR4A1 (nuclear receptor subfamily 4 group A member 1)
- NR4A2 (nuclear receptor subfamily 4 group A member 2)
- NSMCE4A (NSE4A component of SMC5/6 complex)
- NUDT18 (nudix hydrolase 18)
- P4HTM (prolyl 4-hydroxylase, transmembrane)
- PCK2 (phosphoenolpyruvate carboxykinase 2, mitochondrial)
- PEX26 (peroxisomal biogenesis factor 26)
- PHYKPL (5-phosphohydroxy-L-lysine phospho-lyase)
- PIP5K1A (phosphatidylinositol-4-phosphate 5-kinase type 1 alpha)
- PMS2 (PMS1 homolog 2, mismatch repair system component)
- PRPF3 (pre-mRNA processing factor 3)
- PTPN21 (protein tyrosine phosphatase non-receptor type 21)
- PUF60 (poly(U) binding splicing factor 60)
- RAD52 (RAD52 DNA repair protein)
- RBM41 (RNA binding motif protein 41)
- RFX7 (regulatory factor X7)
- RNF13 (ring finger protein 13)
- RNFT2 (ring finger protein, transmembrane 2)
- ROR1 (ROR family WNT receptor 1)
- RPL26 (ribosomal protein L26)
- RPL31 (ribosomal protein L31)
- RPL36A (ribosomal protein L36a)
- SESN1 (sestrin 1)
- SESN2 (sestrin 2)
- SLC1A4 (solute carrier family 1 member 4)
- SLC29A2 (solute carrier family 29 member 2)
- SLC38A7 (solute carrier family 38 member 7)
- SLC39A3 (solute carrier family 39 member 3)
- SLC6A6 (solute carrier family 6 member 6)
- SLC7A1 (solute carrier family 7 member 1)
- SLC7A11 (solute carrier family 7 member 11)
- SLFN5 (schlafen family member 5)
- SPPL2B (signal peptide peptidase like 2B)
- SYTL1 (synaptotagmin like 1)
- TACSTD2 (tumor associated calcium signal transducer 2)
- TCEA2 (transcription elongation factor A2)
- TEDC2 (tubulin epsilon and delta complex 2)
- TEP1 (telomerase associated protein 1)
- TLE2 (TLE family member 2, transcriptional corepressor)
- TMC4 (transmembrane channel like 4)
- TMED3 (transmembrane p24 trafficking protein 3)
- TONSL (tonsoku like, DNA repair protein)
- TRPM4 (transient receptor potential cation channel subfamily M member 4)
- TST (thiosulfate sulfurtransferase)
- TTC38 (tetratricopeptide repeat domain 38)
- TTN (titin)
- TUSC2 (tumor suppressor 2, mitochondrial calcium regulator)
- ULBP1 (UL16 binding protein 1)
- WDR90 (WD repeat domain 90)
- WHR1 (winged helix repair factor 1)
- ZNF121 (zinc finger protein 121)
- ZNF451 (zinc finger protein 451)
- ZNF623 (zinc finger protein 623)

Down-regulated or lower (144):
- ABCB1 (ATP binding cassette subfamily B member 1)
- ABHD3 (abhydrolase domain containing 3, phospholipase)
- ADAM19 (ADAM metallopeptidase domain 19)
- ADGRF1 (adhesion G protein-coupled receptor F1)
- ADIPOR1 (adiponectin receptor 1)
- ADM (adrenomedullin)
- AHNAK2 (AHNAK nucleoprotein 2)
- ALDH1A3 (aldehyde dehydrogenase 1 family member A3)
- ANTXR2 (ANTXR cell adhesion molecule 2)
- ARHGEF37 (Rho guanine nucleotide exchange factor 37)
- ATG4A (autophagy related 4A cysteine peptidase)
- ATP5PF (ATP synthase peripheral stalk subunit F6)
- ATXN7L1 (ataxin 7 like 1)
- BAIAP2 (BAR/IMD domain containing adaptor protein 2)
- BBS2 (Bardet-Biedl syndrome 2)
- BMERB1 (bMERB domain containing 1)
- CCP110 (centriolar coiled-coil protein 110)
- CELSR1 (cadherin EGF LAG seven-pass G-type receptor 1)
- CEP55 (centrosomal protein 55)
- CHST7 (carbohydrate sulfotransferase 7)
- CLCN3 (Cl-/H+ antiporter 3)
- CMC4 (C-X9-C motif containing 4)
- COQ2 (coenzyme Q2, polyprenyltransferase)
- CRIM1 (cysteine rich transmembrane BMP regulator 1)
- DAAM1 (dishevelled associated activator of morphogenesis 1)
- DEGS1 (delta 4-desaturase, sphingolipid 1)
- DEPDC1 (DEP domain containing 1)
- DLG1 (discs large MAGUK scaffold protein 1)
- DNMBP (dynamin binding protein)
- EIF4G1 (eukaryotic translation initiation factor 4 gamma 1)
- ENO1 (enolase 1)
- ETS2 (ETS proto-oncogene 2, transcription factor)
- EXPH5 (exophilin 5)
- F10 (coagulation factor X)
- F3 (coagulation factor III, tissue factor)
- FAR2 (fatty acyl-CoA reductase 2)
- FDFT1 (farnesyl-diphosphate farnesyltransferase 1)
- GABRQ (gamma-aminobutyric acid type A receptor subunit theta)
- GAS2L3 (growth arrest specific 2 like 3)
- GJB3 (gap junction protein beta 3)
- H1-0 (H1.0 linker histone)
- HAS3 (hyaluronan synthase 3)
- HIF1A (hypoxia inducible factor 1 subunit alpha)
- HMGCR (3-hydroxy-3-methylglutaryl-CoA reductase)
- HMGCS1 (3-hydroxy-3-methylglutaryl-CoA synthase 1)
- HMMR (hyaluronan mediated motility receptor)
- IDI1 (isopentenyl-diphosphate delta isomerase 1)
- IFI35 (interferon induced protein 35)
- IFIT1 (interferon induced protein with tetratricopeptide repeats 1)
- IP6K2 (inositol hexakisphosphate kinase 2)
- ITFG1 (integrin alpha FG-GAP repeat containing 1)
- ITGA1 (integrin subunit alpha 1)
- IVNS1ABP (influenza virus NS1A binding protein)
- JAG1 (jagged canonical Notch ligand 1)
- KDM3A (lysine demethylase 3A)
- KDM4C (lysine demethylase 4C)
- KIF20B (kinesin family member 20B)
- KLK6 (kallikrein related peptidase 6)
- LAPTM4A (lysosomal protein transmembrane 4 alpha)
- LDLR (low density lipoprotein receptor)
- LIX1L (limb and CNS expressed 1 like)
- LOXL2 (lysyl oxidase like 2)
- LPCAT3 (lysophosphatidylcholine acyltransferase 3)
- LYPD3 (LY6/PLAUR domain containing 3)
- MATR3 (matrin 3)
- MEX3A (mex-3 RNA binding family member A)
- MLPH (melanophilin)
- MPDZ (multiple PDZ domain crumbs cell polarity complex component)
- MSMO1 (methylsterol monooxygenase 1)
- MSRA (methionine sulfoxide reductase A)
- MTM1 (myotubularin 1)
- MTUS1 (microtubule associated scaffold protein 1)
- MYT1 (myelin transcription factor 1)
- NES (nestin)
- NFATC2 (nuclear factor of activated T cells 2)
- NGLY1 (N-glycanase 1)
- NOP53 (NOP53 ribosome biogenesis factor)
- NOVA2 (NOVA alternative splicing regulator 2)
- NPDC1 (neural proliferation, differentiation and control 1)
- NUDT14 (nudix hydrolase 14)
- PABPC1 (poly(A) binding protein cytoplasmic 1)
- PAH (phenylalanine hydroxylase)
- PCBD1 (pterin-4 alpha-carbinolamine dehydratase 1)
- PDP2 (pyruvate dehydrogenase phosphatase catalytic subunit 2)
- PER1 (period circadian regulator 1)
- PER2 (period circadian regulator 2)
- PFKFB4 (6-phosphofructo-2-kinase/fructose-2,6-biphosphatase 4)
- PHF1 (PHD finger protein 1)
- PLAUR (plasminogen activator, urokinase receptor)
- PLEC (plectin)
- PLK1 (polo like kinase 1)
- PLOD2 (procollagen-lysine,2-oxoglutarate 5-dioxygenase 2)
- PLPP3 (phospholipid phosphatase 3)
- PLSCR3 (phospholipid scramblase 3)
- PTBP1 (polypyrimidine tract binding protein 1)
- PTK6 (protein tyrosine kinase 6)
- PWWP3B (PWWP domain containing 3B)
- R3HDM4 (R3H domain containing 4)
- RAB40C (RAB40C, member RAS oncogene family)
- RABGAP1L (RAB GTPase activating protein 1 like)
- RALGPS2 (Ral GEF with PH domain and SH3 binding motif 2)
- RCAN1 (regulator of calcineurin 1)
- REEP3 (receptor accessory protein 3)
- RNF17 (ring finger protein 17)
- S100A14 (S100 calcium binding protein A14)
- SCD (stearoyl-CoA desaturase)
- SCLT1 (sodium channel and clathrin linker 1)
- SCMH1 (Scm polycomb group protein homolog 1)
- SEC14L1 (SEC14 like lipid binding 1)
- SGSH (N-sulfoglucosamine sulfohydrolase)
- SH3RF2 (SH3 domain containing ring finger 2)
- SLC35A5 (solute carrier family 35 member A5)
- SLCO4A1 (solute carrier organic anion transporter family member 4A1)
- SMAD1 (SMAD family member 1)
- SMAD3 (SMAD family member 3)
- SNRPF (small nuclear ribonucleoprotein polypeptide F)
- SORT1 (sortilin 1)
- SOX4 (SRY-box transcription factor 4)
- SPC25 (SPC25 component of NDC80 kinetochore complex)
- SPIN4 (spindlin family member 4)
- SQLE (squalene epoxidase)
- STK17B (serine/threonine kinase 17b)
- STMN3 (stathmin 3)
- SURF2 (surfeit 2)
- SYNE2 (spectrin repeat containing nuclear envelope protein 2)
- TAF1L (TATA-box binding protein associated factor 1 like)
- TATDN2 (TatD DNase domain containing 2)
- TLE5 (TLE family member 5, transcriptional modulator)
- TMCC1 (transmembrane and coiled-coil domain family 1)
- TMEM200A (transmembrane protein 200A)
- TMTC2 (transmembrane O-mannosyltransferase targeting cadherins 2)
- TNFSF9 (TNF superfamily member 9)
- TPM2 (tropomyosin 2)
- TSPAN5 (tetraspanin 5)
- TTC3 (tetratricopeptide repeat domain 3)
- UBE2Q2 (ubiquitin conjugating enzyme E2 Q2)
- VCAN (versican)
- WDR25 (WD repeat domain 25)
- WNT16 (Wnt family member 16)
- WSB1 (WD repeat and SOCS box containing 1)
- ZFYVE28 (zinc finger FYVE-type containing 28)
- ZNF185 (zinc finger protein 185 with LIM domain)
- ZNF22 (zinc finger protein 22)
- ZNF335 (zinc finger protein 335)

Gene set: IRAK-1-4 Inhibitor I
